Set: BAY1125976_MIA PaCa-2
Species: Homo sapiens
Database: Harmonizome dataset Tahoe Therapeutics Tahoe 100M Perturbation Atlas
Description: BAY1125976 perturbation in MIA PaCa-2 cell line (Tahoe Therapeutics)
Set type: drug perturbation
Association: gene-drug perturbation associations by differential expression of gene following drug perturbation
Measurement: gene expression by RNA-seq

Increased expression (100):
- MT2A (metallothionein 2A)
- HSP90AA1 (heat shock protein 90 alpha family class A member 1)
- RPS12 (ribosomal protein S12)
- RPL36 (ribosomal protein L36)
- RPL26 (ribosomal protein L26)
- RPS3 (ribosomal protein S3)
- ANGPTL4 (angiopoietin like 4)
- RPS19 (ribosomal protein S19)
- MYH9 (myosin heavy chain 9)
- TMSB10 (thymosin beta 10)
- HSP90AB1 (heat shock protein 90 alpha family class B member 1)
- PPP1R15A (protein phosphatase 1 regulatory subunit 15A)
- RPL18 (ribosomal protein L18)
- RPL12 (ribosomal protein L12)
- RPL35 (ribosomal protein L35)
- ENO1 (enolase 1)
- NAP1L1 (nucleosome assembly protein 1 like 1)
- RPL23 (ribosomal protein L23)
- NPM1 (nucleophosmin 1)
- TPI1 (triosephosphate isomerase 1)
- RPL37A (ribosomal protein L37a)
- RPS27 (ribosomal protein S27)
- PLEC (plectin)
- PLEKHA4 (pleckstrin homology domain containing A4)
- MT1E (metallothionein 1E)
- RPS8 (ribosomal protein S8)
- RPL3 (ribosomal protein L3)
- ZSWIM6 (zinc finger SWIM-type containing 6)
- SET (SET nuclear proto-oncogene)
- KRT18 (keratin 18)
- BIRC3 (baculoviral IAP repeat containing 3)
- RPL17-C18orf32 (RPL17-C18orf32 readthrough)
- SQSTM1 (sequestosome 1)
- CAPRIN2 (caprin family member 2)
- PARP14 (poly(ADP-ribose) polymerase family member 14)
- TPM3 (tropomyosin 3)
- TMSB4X (thymosin beta 4 X-linked)
- SP100 (SP100 nuclear body protein)
- SRRM2 (serine/arginine repetitive matrix 2)
- EEF1G (eukaryotic translation elongation factor 1 gamma)
- BNIP3L (BCL2 interacting protein 3 like)
- RPS17 (ribosomal protein S17)
- RACK1 (receptor for activated C kinase 1)
- RPL31 (ribosomal protein L31)
- INTS6 (integrator complex subunit 6)
- RPL13A (ribosomal protein L13a)
- DNAJC5 (DnaJ heat shock protein family (Hsp40) member C5)
- PRELID2 (PRELI domain containing 2)
- SPTAN1 (spectrin alpha, non-erythrocytic 1)
- RPS18 (ribosomal protein S18)
- EIF4G1 (eukaryotic translation initiation factor 4 gamma 1)
- B2M (beta-2-microglobulin)
- RPL27 (ribosomal protein L27)
- PABPN1 (poly(A) binding protein nuclear 1)
- RPL36A (ribosomal protein L36a)
- RPL7A (ribosomal protein L7a)
- BRD2 (bromodomain containing 2)
- HDAC9 (histone deacetylase 9)
- EIF2AK2 (eukaryotic translation initiation factor 2 alpha kinase 2)
- RPS15A (ribosomal protein S15a)
- AREG (amphiregulin)
- NFKBIA (NFKB inhibitor alpha)
- RPS2 (ribosomal protein S2)
- APLP2 (amyloid beta precursor like protein 2)
- HIVEP2 (HIVEP zinc finger 2)
- RPLP2 (ribosomal protein lateral stalk subunit P2)
- PLIN2 (perilipin 2)
- SYNE2 (spectrin repeat containing nuclear envelope protein 2)
- RPLP1 (ribosomal protein lateral stalk subunit P1)
- IQCJ-SCHIP1 (IQCJ-SCHIP1 readthrough)
- MB21D2 (Mab-21 domain containing 2)
- TXNIP (thioredoxin interacting protein)
- ASPH (aspartate beta-hydroxylase)
- RNF213 (ring finger protein 213)
- DDX41 (DEAD-box helicase 41)
- STAT1 (signal transducer and activator of transcription 1)
- ABTB2 (ankyrin repeat and BTB domain containing 2)
- HSPH1 (heat shock protein family H (Hsp110) member 1)
- RPS6 (ribosomal protein S6)
- HYOU1 (hypoxia up-regulated 1)
- PLK2 (polo like kinase 2)
- CXCL8 (C-X-C motif chemokine ligand 8)
- TSR1 (TSR1 ribosome maturation factor)
- FOS (Fos proto-oncogene, AP-1 transcription factor subunit)
- AKAP12 (A-kinase anchoring protein 12)
- HOMER1 (homer scaffold protein 1)
- PMEPA1 (prostate transmembrane protein, androgen induced 1)
- MYL6 (myosin light chain 6)
- DNAJA1 (DnaJ heat shock protein family (Hsp40) member A1)
- RPL7 (ribosomal protein L7)
- MRPL13 (mitochondrial ribosomal protein L13)
- NFE2L1 (NFE2 like bZIP transcription factor 1)
- RPL21 (ribosomal protein L21)
- SVIL (supervillin)
- UBA52 (ubiquitin A-52 residue ribosomal protein fusion product 1)
- SUPT16H (SPT16 homolog, facilitates chromatin remodeling subunit)
- TTC3 (tetratricopeptide repeat domain 3)
- RPL19 (ribosomal protein L19)
- CXCL5 (C-X-C motif chemokine ligand 5)
- EGFR (epidermal growth factor receptor)

Decreased expression (100):
GAPDH, TM4SF1, TXNRD1, PSD3, DLG1, CD44, POTEF, SEMA3A, SLC4A7, SRGAP1, PTMA, HSPA5, CENPF, VIM, ACTG1, RTN4, GPRC5A, IMMP2L, ERO1A, SMURF2, ASAP1, TRIP12, IL1RAPL1, ZMYND8, APP,
RPL35A, EHBP1, RAI1, GCNT2, IGF2BP3, ITGB1, PPP2R2A, RAB27B, PABPC1, BRWD1, EGR1, MAP1LC3B, USP34, BIRC6, MAP4, POLR2A, RPS23, RABGEF1, PTPN12, SLC38A2, FBXO11, TFPI, PODXL, LOXL2, TOP2A,
AP2B1, WSB1, RPL38, HLA-B, PTK2, NFAT5, OGA, PHLDB2, SBF2, RAB7A, RASSF8, MARCHF6, TMEM41B, MKI67, FNIP1, KHDRBS1, GSK3B, KPNB1, SRGN, CFDP1, RB1CC1, ZEB1, SMURF1, ANKHD1, VDAC1,
PIK3C2A, GARS1, RPS13, ZFAND3, UPP1, ADAM17, KMT2C, SPRED2, ZNF292, WDR45B, PUM2, NCOR1, PRRC2B, PGK1, FNBP1, OLA1, TMEM123, ANKRD17, NF1, CMIP, MIS18BP1, IBTK, PAN3, FTH1, KPNA4
